Organism: Mus musculus
Source: BioGRID ORCS
Library: Mouse druggable genome (Elledge, 2021) (CRISPRn, knockout, Cas9)
Format: in vivo, positive selection
Genes scored: 7253
Analysis: MaGeCK
Hit criterion: Score.4 (FDR) < 0.1
Study: Martin TD (2021), PMID 34529489

Hits (100):
- Gna13 (guanine nucleotide binding protein, alpha 13): Rank 1
- Trp53 (transformation related protein 53): Rank 2
- Stat1 (signal transducer and activator of transcription 1): Rank 3
- Jak1 (Janus kinase 1): Rank 4
- Ifnar1 (interferon (alpha and beta) receptor 1): Rank 5
- Taok1 (TAO kinase 1): Rank 6
- Arid1a (AT-rich interaction domain 1A): Rank 7
- Bcor (BCL6 interacting corepressor): Rank 8
- Gusb (glucuronidase, beta): Rank 9
- Senp3 (SUMO/sentrin specific peptidase 3): Rank 10
- Ifnar2 (interferon (alpha and beta) receptor 2): Rank 11
- Wwp1 (WW domain containing E3 ubiquitin protein ligase 1): Rank 12
- Cdkn1a (cyclin dependent kinase inhibitor 1A): Rank 13
- Hs6st1 (heparan sulfate 6-O-sulfotransferase 1): Rank 14
- Sec22a (SEC22 homolog A, vesicle trafficking protein): Rank 15
- Birc6 (baculoviral IAP repeat-containing 6): Rank 16
- Fgfr2 (fibroblast growth factor receptor 2): Rank 17
- Ptch1 (patched 1): Rank 18
- Pik3r1 (phosphoinositide-3-kinase regulatory subunit 1): Rank 19
- Tyrp1 (tyrosinase-related protein 1): Rank 20
- St8sia6 (ST8 alpha-N-acetyl-neuraminide alpha-2,8-sialyltransferase 6): Rank 21
- Arl4c (ADP-ribosylation factor-like 4C): Rank 22
- Irf9 (interferon regulatory factor 9): Rank 23
- Col4a2 (collagen, type IV, alpha 2): Rank 24
- Ddx6 (DEAD-box helicase 6): Rank 25
- Ints12 (integrator complex subunit 12): Rank 26
- Ggct (gamma-glutamyl cyclotransferase): Rank 27
- Brwd3 (bromodomain and WD repeat domain containing 3): Rank 28
- Tyk2 (tyrosine kinase 2): Rank 29
- Cth (cystathionine gamma lyase): Rank 30
- Prdm5 (PR domain containing 5): Rank 31
- Adamts19 (ADAM metallopeptidase with thrombospondin type 1 motif 19): Rank 32
- Ivns1abp (influenza virus NS1A binding protein): Rank 33
- Chd9 (chromodomain helicase DNA binding protein 9): Rank 34
- Stx7 (syntaxin 7): Rank 35
- Prdm15 (PR domain containing 15): Rank 36
- Afdn (afadin, adherens junction formation factor): Rank 37
- Acot4 (acyl-CoA thioesterase 4): Rank 38
- Aldh18a1 (aldehyde dehydrogenase 18 family, member A1): Rank 39
- Inppl1 (inositol polyphosphate phosphatase-like 1): Rank 40
- Idh2 (isocitrate dehydrogenase 2 (NADP+), mitochondrial): Rank 41
- Map4k3 (mitogen-activated protein kinase kinase kinase kinase 3): Rank 42
- Cyld (CYLD lysine 63 deubiquitinase): Rank 43
- Inpp4a (inositol polyphosphate-4-phosphatase, type I): Rank 44
- Pxk (PX domain containing serine/threonine kinase): Rank 45
- Rims2 (regulating synaptic membrane exocytosis 2): Rank 46
- B2m (beta-2 microglobulin): Rank 47
- Pawr (pro-apoptotic WT1 regulator): Rank 48
- Msh2 (mutS homolog 2): Rank 49
- Smurf2 (SMAD specific E3 ubiquitin protein ligase 2): Rank 50
- Stk11 (serine/threonine kinase 11): Rank 51
- Smarca4 (SWI/SNF related, matrix associated, actin dependent regulator of chromatin, subfamily a, member 4): Rank 52
- Atad2 (ATPase family, AAA domain containing 2): Rank 53
- Asxl1 (ASXL transcriptional regulator 1): Rank 54
- Mbd1 (methyl-CpG binding domain protein 1): Rank 55
- H2-Eb1 (histocompatibility 2, class II antigen E beta): Rank 56
- Znrf3 (zinc and ring finger 3): Rank 57
- Brd7 (bromodomain containing 7): Rank 58
- Wsb1 (WD repeat and SOCS box-containing 1): Rank 59
- Nrxn2 (neurexin II): Rank 60
- Bmpr2 (bone morphogenetic protein receptor type 2): Rank 61
- H2-D1 (histocompatibility 2, D region locus 1): Rank 62
- Zbtb5 (zinc finger and BTB domain containing 5): Rank 63
- Traf3 (TNF receptor-associated factor 3): Rank 64
- Cerk (ceramide kinase): Rank 65
- Gnb4 (guanine nucleotide binding protein (G protein), beta 4): Rank 66
- Hdac2 (histone deacetylase 2): Rank 67
- Hmcn1 (hemicentin 1): Rank 68
- Snx3 (sorting nexin 3): Rank 69
- Rnf135 (ring finger protein 135): Rank 70
- Ifngr2 (interferon gamma receptor 2): Rank 71
- Arid1b (AT-rich interaction domain 1B): Rank 72
- Slc23a2 (solute carrier family 23 (nucleobase transporters), member 2): Rank 73
- Gnai2 (G protein subunit alpha i2): Rank 74
- Slc35b2 (solute carrier family 35, member B2): Rank 75
- Clcn5 (chloride channel, voltage-sensitive 5): Rank 76
- Csmd3 (CUB and Sushi multiple domains 3): Rank 77
- Usp24 (ubiquitin specific peptidase 24): Rank 78
- Agap1 (ArfGAP with GTPase domain, ankyrin repeat and PH domain 1): Rank 79
- Tacr1 (tachykinin receptor 1): Rank 80
- Mmp10 (matrix metallopeptidase 10): Rank 81
- Grb2 (growth factor receptor bound protein 2): Rank 82
- Mllt10 (myeloid/lymphoid or mixed-lineage leukemia; translocated to, 10): Rank 83
- Ncor1 (nuclear receptor co-repressor 1): Rank 84
- Mbd6 (methyl-CpG binding domain protein 6): Rank 85
- Gpr174 (G protein-coupled receptor 174): Rank 86
- Grid1 (glutamate receptor, ionotropic, delta 1): Rank 87
- Herc4 (hect domain and RLD 4): Rank 88
- Kcng3 (potassium voltage-gated channel, subfamily G, member 3): Rank 89
- Kcng2 (potassium voltage-gated channel, subfamily G, member 2): Rank 90
- Mfrp (membrane frizzled-related protein): Rank 91
- Usp28 (ubiquitin specific peptidase 28): Rank 92
- Kcnt2 (potassium channel, subfamily T, member 2): Rank 93
- Rb1 (RB transcriptional corepressor 1): Rank 94
- Clstn2 (calsyntenin 2): Rank 95
- Gpr152 (G protein-coupled receptor 152): Rank 96
- Rc3h2 (ring finger and CCCH-type zinc finger domains 2): Rank 97
- Nuak2 (NUAK family, SNF1-like kinase, 2): Rank 98
- Spsb2 (splA/ryanodine receptor domain and SOCS box containing 2): Rank 99
- Pde5a (phosphodiesterase 5A, cGMP-specific): Rank 100

Screen: Growth inhibition of tumor cells in 4T1
Hit genes are significantly enriched upon KO in a tumor sample grown in immunocompetent wildtype mice
Cells: 4T1 (Breast Adenocarcinoma Cell Line)
Setup: Implantation to Mouse Model
Phenotype: tumorigenicity
